hydrochlorothiazide-1987
Homo sapiens, Enrichr library Old CMAP

Set type: genes differentially expressed after treatment with a drug or compound
Resource: http://www.broadinstitute.org/cmap/

Up-regulated or higher (100):
- NAAA (N-acylethanolamine acid amidase)
- RAB36 (RAB36, member RAS oncogene family)
- KRIT1 (KRIT1 ankyrin repeat containing)
- SCD (stearoyl-CoA desaturase)
- SNAPC3 (small nuclear RNA activating complex polypeptide 3)
- CER1 (cerberus 1, DAN family BMP antagonist)
- FSCN3 (fascin actin-bundling protein 3)
- WDR13 (WD repeat domain 13)
- RCAN1 (regulator of calcineurin 1)
- TMBIM1 (transmembrane BAX inhibitor motif containing 1)
- LOC441601
- LOC100170939
- TUFT1 (tuftelin 1)
- ZEB2 (zinc finger E-box binding homeobox 2)
- GOLGA4 (golgin A4)
- KCTD13 (potassium channel tetramerization domain containing 13)
- MX1 (MX dynamin like GTPase 1)
- VENTX (VENT homeobox)
- RPL7 (ribosomal protein L7)
- CETN1 (centrin 1)
- EPHB2 (EPH receptor B2)
- SIGLEC15 (sialic acid binding Ig like lectin 15)
- ZNF224 (zinc finger protein 224)
- BRAP (BRCA1 associated protein)
- NFAT5 (nuclear factor of activated T cells 5)
- KIF5A (kinesin family member 5A)
- RRN3 (RNA polymerase I transcription factor RRN3)
- MINDY3 (MINDY lysine 48 deubiquitinase 3)
- DST (dystonin)
- EIF2AK2 (eukaryotic translation initiation factor 2 alpha kinase 2)
- CCZ1 (CCZ1 vacuolar protein trafficking and biogenesis associated)
- TINF2 (TERF1 interacting nuclear factor 2)
- SPDEF (SAM pointed domain containing ETS transcription factor)
- NTRK2 (neurotrophic receptor tyrosine kinase 2)
- KIFC3 (kinesin family member C3)
- OR10J1 (olfactory receptor family 10 subfamily J member 1)
- YIPF1 (Yip1 domain family member 1)
- NDRG3 (NDRG family member 3)
- WEE1 (WEE1 G2 checkpoint kinase)
- H2AC25 (H2A clustered histone 25)
- BMP7 (bone morphogenetic protein 7)
- ARHGAP4 (Rho GTPase activating protein 4)
- PPP2R1B (protein phosphatase 2 scaffold subunit Abeta)
- GP2 (glycoprotein 2)
- UNC45A (unc-45 myosin chaperone A)
- MDC1 (mediator of DNA damage checkpoint 1)
- CDC14B (cell division cycle 14B)
- RNF2 (ring finger protein 2)
- CPOX (coproporphyrinogen oxidase)
- EEIG1 (estrogen-induced osteoclastogenesis regulator 1)
- PSG4 (pregnancy specific beta-1-glycoprotein 4)
- DDR1 (discoidin domain receptor tyrosine kinase 1)
- WWC2 (WW and C2 domain containing 2)
- BNIP1 (BCL2 interacting protein 1)
- G3BP1 (G3BP stress granule assembly factor 1)
- GFPT1 (glutamine--fructose-6-phosphate transaminase 1)
- SPN (sialophorin)
- IL11 (interleukin 11)
- H4C11 (H4 clustered histone 11)
- ANXA2P2 (annexin A2 pseudogene 2)
- TUBB3 (tubulin beta 3 class III)
- SCYL3 (SCY1 like pseudokinase 3)
- ZNF175 (zinc finger protein 175)
- PDCL (phosducin like)
- JRKL (JRK like)
- ZNF236 (zinc finger protein 236)
- PRIM2 (DNA primase subunit 2)
- CHRNA6 (cholinergic receptor nicotinic alpha 6 subunit)
- MAST2 (microtubule associated serine/threonine kinase 2)
- MECP2 (methyl-CpG binding protein 2)
- SRPK2 (SRSF protein kinase 2)
- PPP1R2 (protein phosphatase 1 regulatory inhibitor subunit 2)
- DUSP2 (dual specificity phosphatase 2)
- CD300A (CD300a molecule)
- MGAM (maltase-glucoamylase)
- RAP1GAP (RAP1 GTPase activating protein)
- FBXO31 (F-box protein 31)
- MAGT1 (magnesium transporter 1)
- CBX6 (chromobox 6)
- TBC1D13 (TBC1 domain family member 13)
- RGS1 (regulator of G protein signaling 1)
- IKBKB (inhibitor of nuclear factor kappa B kinase subunit beta)
- ZNF821 (zinc finger protein 821)
- LAD1 (ladinin 1)
- EDEM3 (ER degradation enhancing alpha-mannosidase like protein 3)
- NAA80 (N-alpha-acetyltransferase 80, NatH catalytic subunit)
- ZMYND8 (zinc finger MYND-type containing 8)
- IGKV1D-13 (immunoglobulin kappa variable 1D-13)
- SSX2IP (SSX family member 2 interacting protein)
- TRABD (TraB domain containing)
- PLCD1 (phospholipase C delta 1)
- GYPB (glycophorin B (MNS blood group))
- STARD3 (StAR related lipid transfer domain containing 3)
- ZNF783 (zinc finger protein 783)
- LRCH4 (leucine rich repeats and calponin homology domain containing 4)
- CA7 (carbonic anhydrase 7)
- KIFAP3 (kinesin associated protein 3)
- CFLAR (CASP8 and FADD like apoptosis regulator)
- TSC22D2 (TSC22 domain family member 2)
- PDCD4 (programmed cell death 4)

Down-regulated or lower (100):
ABCF3 AP1G1 APH1B AQP2 ARMC7 ASB6 ATG9A BATF BTNL3 C2CD2 C6orf47 CDK5 COMMD10 COPS7B CRY1 CRYBB2P1 DCPH1 DDB2 DDX31 DGCR11 DIP2A DNAJB14 DOK3 DPH2 ECM1
FADS2 FAF1 FAM53C FBXW4 GALNS GINS2 GIT1 GSTCD H1-2 H2BC6 HDAC5 HDAC9 HIRA IMP3 IMPDH1 INF2 KCNK5 LANCL2 LIMD2 LIN37 LMAN2L LONRF3 LXN MARCKSL1 MECR
MICALL2 MLPH MRPL17 MTG1 MYBL2 NABP2 NME7 NUBP2 OCEL1 P2RY6 PADI1 PAFAH1B3 PAK1IP1 PEX26 PHC2 PPP3R1 RIC8A RNF123 RNF141 RPL23AP32 RPP40 SCN10A SECISBP2 SELENOW SETD1B
SFT2D2 SLC12A2 SLC25A22 SLC31A2 SLC39A1 SLC7A7 SLC9A8 SMG1 SPI1 SPR STK25 SUPT3H TEFM TESK1 TFAP4 TFEC TMEM158 TMEM184B TRAPPC14 USP24 VASP VAV1 WNT10B ZNF443 ZNF85
